Organism: Homo sapiens
Source: Harmonizome dataset Tahoe Therapeutics Tahoe 100M Perturbation Atlas
Set type: drug perturbation
Association: gene-drug perturbation associations by differential expression of gene following drug perturbation
Measurement: gene expression by RNA-seq

Increased expression (100):
IGFBP3 NDRG1 FTH1 SERPINE1 COL6A3 LOC112694756 BHLHE40 B2M INTS6 POTEF SYNPO ITGA5 ITGA2 VEGFA ERO1A GPBP1 ENO1 ARRDC3 MYLK ADM HILPDA ACTG1 ANKRD37 ZSWIM6 ATP2B4
KYNU NR3C1 ECE1 PABPC1 HIVEP2 SF3B1 MAP4K4 HLA-A USP37 SPOCK1 SMG1 TPI1 ZNF292 CNOT1 FNDC3A CCNL1 HSP90AA1 SMTN KMT2E PFN1 TAPBP PCBP2 HSPA8 FSTL1 EEF2
UGCG CD109 MCTP1 LOC102724023 LOX MACF1 PCMT1 PDIA3 CMIP FN1 SEC61G MICAL3 TMEM51 LRRFIP1 PACSIN2 STC1 SYNE2 COPA ZNF395 SEC31A ZNF638 SBF2 MYDGF INSIG2 HERPUD1
PTGES2 LMO7 ZNF451 HNRNPH3 ZMIZ1 GRID1 POFUT2 ATP2C1 SUN1 USP7 YBX1 MPZL1 IRAK2 UBN2 TLN1 EXOC4 HSP90B1 COL6A1 HSPD1 TIMP2 SSBP3 H2AC6 SLC2A3 TNRC6A FOCAD

Decreased expression (100):
HSPA5, HLA-B, TMSB10, COL1A2, MT2A, TRIO, HIF1A, CALD1, KCNMA1, SPARC, TENT5A, AP3B1, TIMP3, WSB1, ROBO1, PRELID2, KANSL1, NAMPT, P4HA2, DCBLD2, TPT1, PTPN12, CXCL8, ELL2, ZMYND8,
LUC7L2, MT1X, YWHAZ, RABGEF1, ZBTB20, AKAP9, CALU, ZFAND3, VCL, ATP13A3, EIF1, SLC16A1, GAPDH, PDIA5, SEC22A, DYM, SOD2, INHBA, TGFBI, ABCA1, SEPTIN2, GCC2, IARS1, ARF4, KMT2C,
AVL9, ABLIM3, EGR1, MYOF, TFPI, OGA, SDC4, UBC, CDH13, SERPINE2, AUTS2, TPST1, TPM4, RAI1, PHKB, NKTR, RPS6, SEMA5A, BDP1, SLC8A1, DNAJC2, RBMS1, TMEM158, ARID4B, UBE2H,
UBE2D3, ERRFI1, ZEB1, USP34, TCF25, GNAI2, MAP4, GOLGA4, WTAP, CD2AP, PPP6R3, POLR2A, FNIP1, MARCHF6, GPCPD1, THRAP3, HIBADH, KDM3A, TSPAN5, FAM20C, HMBOX1, CYP1B1, ZCCHC7, PSD3, NFATC3

Gene set: Elagolix sodium_SW 1088
Elagolix sodium perturbation in SW 1088 cell line (Tahoe Therapeutics)
